CPC019 A375 6H-BRD-K57309821-10.0
Homo sapiens, Enrichr library LINCS L1000 Chem Pert

Set type: genes differentially expressed after treatment with a drug or compound
Resource: https://clue.io/

Up-regulated or higher (18):
- HSPH1 (heat shock protein family H (Hsp110) member 1)
- KCNK5 (potassium two pore domain channel subfamily K member 5)
- LOC100508797
- PPP1R14B (protein phosphatase 1 regulatory inhibitor subunit 14B)
- KCNJ12 (potassium inwardly rectifying channel subfamily J member 12)
- INF2 (inverted formin 2)
- ALG12 (ALG12 alpha-1,6-mannosyltransferase)
- TANC2 (tetratricopeptide repeat, ankyrin repeat and coiled-coil containing 2)
- RPS6KB1 (ribosomal protein S6 kinase B1)
- ALDOB (aldolase, fructose-bisphosphate B)
- EXOSC4 (exosome component 4)
- CHAC1 (ChaC glutathione specific gamma-glutamylcyclotransferase 1)
- INO80B (INO80 complex subunit B)
- DBI (diazepam binding inhibitor, acyl-CoA binding protein)
- PGAM1 (phosphoglycerate mutase 1)
- ITGA4 (integrin subunit alpha 4)
- NR0B1 (nuclear receptor subfamily 0 group B member 1)
- INTS9 (integrator complex subunit 9)

Down-regulated or lower (12):
ACSBG1, AGK, ATP2C1, BCLAF1, CDADC1, DPYD, FPGS, GP9, IGFBP3, MFNG, RRP1B, ZNF821
